Set: Killing Mll-Af4 Harboring Ras GSE89560 1
Species: Mus musculus
Database: Enrichr library RNAseq Automatic GEO Signatures Mouse
Study: GSE89560
Set type: genes differentially expressed between conditions of a GEO RNA-seq study

Up-regulated or higher (250):
Elmo1, Pde7b, Csf1r, Slc10a7, Tmsb4x, Sh3pxd2a, Sypl1, Ppp1r18, AA414768, Ryr2, Lmo1, Lasp1, Cyb5r1, Tsc22d3, Xlr4b, Cebpb, Ttll9, Dstn, Ncf4, Pstpip2, Cdh17, Tes, B4galnt1, Renbp, Egr1,
Trem1, Pla2g7, Dnm3, Zfand5, Edem1, Lacc1, Tmem119, Spns1, Arpc5, Jdp2, B4galt4, Lamb3, Crxos, Fcgr2b, Padi2, Coxfa4l3, Msrb3, Tmem43, Cnn3, Ubtd1, Pitpnm1, Etv5, Tuba1a, Sel1l2, Il1r2,
Il6ra, Slpi, Pde1b, Alpl, Glipr2, Vim, Ptpn22, Tnk2, Ang, Pgcka1, Rps2-ps10, Dyrk4, Commd8, Tmem273, Midn, Slc16a6, Arpc2, Ifi30, Egr2, Ugt1a6a, Prkag1, Egln3, Arhgap4, Il21r, Tstd3,
Anxa3, Galnt6, Gba1, Cryl1, Plaur, Ccr1, Plk3, Pkd1l3, Cyrib, Ccng1, Dchs2, Emilin2, Il4ra, Unc119b, Kcnk6, Tbc1d9, Pgs1, Tac4, P2ry13, Fgd6, A630001G21Rik, Nfkbil1, Rgs8, Btnl2, Tnf,
Atp6v1b2, Cd79a, Serpinf1, Pld3, Pam, Gm12537, Dennd3, Col6a3, Lta, Inf2, Dgkk, Zfp385a, Ap3s1, Capg, St3gal6, Zbtb7b, Spry4, Apbb2, Mical1, Bcl2a1d, Slc34a1, Hcar2, Adgrg3, Ehd1, Arhgap31,
Dusp4, Mfsd1, Elovl1, Tnfaip8l2, Adgrg5, Map2k3, Drc7, Gem, Gm29094, Stk19-ps1, Abcd2, Ebi3, Smpdl3b, Actr3, Rab11fip1, Pgam1, Pnp, Pik3r6, Fnbp1, Hps5, Acvrl1, Ncf1, Cdkn2a, Bin1, Jhy,
Rtn1, Stac2, Etv4, Trim66, Gm16166, Bcap29, Clcn5, Garem1, Rnf149, Soat1, Stk17b, Olfm1, Ier2, Naip2, 1600014C10Rik, Mafg, Cd83, Spi1, Pla2g15, Pdlim7, Kcnk10, Gngt2, Smpd3, Aldoa, Atp6v0d1,
Lcp1, Bfsp2, Frrs1, Txnrd1, Crim1, Dusp5, Pik3c2b, St14, Zbtb32, Mt1, Psrc1, Phlda1, Card9, Cd302, Insm1, Hk2, Pdlim5, Tanc1, Dusp6, Odaph, Gch1, Rflnb, Ctsz, Cd52, Abca9,
Nlrc4, Il12a, Serpine2, Specc1, Ralb, Tmc6, Hck, Zmat3, Hydin, Ildr1, Lmbrd1, Ccdc102a, P2ry2, Degs1, Sh3kbp1, Ctsc, Rnase9, Rnase11, Npr3, Zcchc7, Ighd, Vasp, Phlda3, Bid, Scamp5,
Rffl, Arhgap25, Rassf3, Il1b, Slc4a8, AI467606, Med12l, Fam111a, Lrrk2, Rnase12, Pros1, Bhlhe41, Gnat1, Plau, Itpripl2, Ncf2, Bax, Cdkn1a, Ube2q2l, Plscr3, Tnni2, Ubash3b, Peds1, Cotl1, Myl12a

Down-regulated or lower (250):
Rasgrp1, Ms4a4b, Klra8, Arhgef5, Pde5a, Zdhhc14, Gpam, Xkrx, Otub2, Utrn, Zfp704, Il12rb2, Sertad4, Ddn, Fcrl6, Zfp810, Abcg2, Atp2a1, Rtl6, Zcchc3, Ighv10-1, Egfr, Dlg3, Vangl2, Bex1,
Itm2a, Ear1, Klra13-ps, Gm12057, Meox1, Ighv7-3, Klra9, Arpp21, Zdhhc8, Csgalnact1, Tenm4, Syne2, Robo2, Pla2g4d, Gm3696, Zbtb20, Ddr1, Frmpd1, Tnfsf10, Rftn1, Smim10l2a, Zfp354b, Tcstv6a, Elapor2, Klra3,
Speer2, Gm42543, Cyfip2, Pde9a, Klra1, Carmil1, Cttnbp2, Pgr, Klre1, Adam11, Slc44a1, Tmem221, Trbj1-1, Klrc2, Strbp, Neil1, Fam171a1, Klra4, Smim5, Klra7, Galnt12, Myzap, Nrxn2, Pnck, Repin1,
Mturn, Pitpnm2, Dpt, Rab6b, Obscn, Ephb2, Grb7, Kcnh8, Ighv1-20, Myh10, Pwwp3b, Trpa1, Nrgn, Alkal1, Cplx2, Ighv12-3, Khdc1a, Hspa4l, Or2m12, Kifap3, Ighv1-25, Zfp507, Heyl, Ccdc162, Gnai1,
Lrp8, Plxdc2, Prkca, Hid1, Tsc22d1, Mcoln2, Cnksr3, St8sia1, Prep, Sh3bp4, Spns3, Klrb1c, Klra14-ps, Zcchc18, Abca5, 2900026A02Rik, Zfp831, Tcstv1a, Nkd2, Lmcd1, Gm15854, Gprasp2, Tbx21, Ern1, Paqr5,
Hmgn3, Cd209d, Slc9a2, Frmd4a, Matn2, Lair1, Il17rb, Ighv5-12, Xrcc5, Ighv1-81, Trdv2-2, Tbc1d16, Capn5, Rpl3l, Pear1, Them6, Csf2rb2, Armcx4, Cldn4, Rapgefl1, Nrp1, Ighv7-4, Hmgcs2, Tspyl4, Lig4,
Klra6, Trbj1-2, Smtnl2, Ypel4, Trdj1, Prss30, Ctnnd2, Gm12253, Lefty1, Asph, Fam171a2, Txk, P2rx3, Klra17, Padi1, Ncr1, Dntt, Arvcf, Notch3, Niban3, Gstt2, Chd3, Klk1, Sntg2, Pnma8b,
GM9747, Ctsw, Duxbl1, Il33, Plekha8, Tfdp2, Fcrla, Tmem163, Tcstv6b, Crhbp, Serinc5, Trdc, Celsr1, Slc25a53, Tmem132e, Grm8, Cdh5, Lgr5, Ldlrad4, Rai2, Rnf227, Loxhd1, Sox12, Muc5ac, Cacna2d1,
Fndc9, Rbmx, Cd7, Ak8, Mybpc2, Sh3bgr, Eml5, Klhl30, Bmal1, Zfp521, Smarca4, Gtf2a1l, Blk, Ccr9, Slc30a4, Tspan6, Trim2, Fyb2, Klrc3, Rsph1, Rell1, D630045J12Rik, Siglech, Gbp8, Ccdc33,
Khdrbs3, Myh13, Enpp3, Bst2, Enpep, Pard6g, C1ql3, Septin4, Calcoco1, Adam2, Tet1, Gprasp1, C8a, Adamts14, Lrrn3, Klra10, Arhgef10, Egfl6, Slc5a9, Nxnl1, Hbb-bs, Cyp2j9, Il27ra, Mmrn1, Kynu
